CPC012 HT29 6H-BRD-K97701319-10.0
Homo sapiens, Enrichr library LINCS L1000 Chem Pert

Set type: genes differentially expressed after treatment with a drug or compound
Resource: https://clue.io/

Up-regulated or higher (10):
AKAP13, CTSS, CTSZ, CUL9, DMWD, EXT1, GGCX, IGFBP1, ITGA2B, JUN

Down-regulated or lower (9):
EIF1AX, CALM1, CDC14B, HLA-DRA, AKR1C1, ABL1, TMEM230, ENPP1, CHCHD7
